# BBX

Organism: Homo sapiens
Source: CM4AI KOLF21J CRISPRi Gene Perturbation Atlas, Harmonizome

Up-regulated genes (228):
SLC22A13, RNASE2, OR2AJ1, ZNF846, KISS1, MRPL2, MS4A14, SSX2IP, RHOJ, MTHFS, GALNT5, EMX2, HEATR9, TMEM217, CES4A, NLRP9, PIK3R5, PITX3, CTSW, TIMP2, VGLL1, KRT17, HIPK4, TPPP3, GON7,
TAFA3, LTK, TNFRSF13B, ART4, OR10A3, PRSS38, IGFBP7, PTPN22, FGF21, PSMD6, ST8SIA4, DBX2, ANKRD62, KCNK1, MSLN, LBHD1, LTBP2, RAB11FIP2, DMRT3, C5AR1, FIMP1, SLC39A12, ABCB11, IMPG1, PRPH2,
TMEM229B, ITGA8, GABRR2, NT5C1B, MAEL, GREM2, SMLR1, HEYL, PRH2, GPR55, CD27, MYOM3, TNIK, C1QTNF1, TAFA4, COLEC10, FANCD2, GBA3, GPR6, KCNK17, ABHD15, THSD7B, KCNA6, AGTR1, PROX2,
GTF2H1, RPL30, TSLIG3A, OR52K2, GPR27, SPRR2A, PNLIPRP2, EGFL6, B3GNT6, TBC1D10C, RBM3, PPM1G, FOSB, CD38, OR56B2, HES2, MTNR1B, SRL, ZNF563, BARX2, FGFBP2, TARBP2, TGM5, GPR62, TMEM181,
RS1, CH25H, KRT15, HAL, PRR20G, ZNF735, ZCRB1, IRF3, PSCA, SPNS3, GNRH2, HAMP, EYA4, CDCA2, CCDC87, IL26, MGP, FAM81B, CLIC3, RAB5A, PIAS3, PCDHA11, NPPB, ADGRF5, FXYD3,
ACSM5, CACNG8, DEPP1, SMYD1, CRLF3, SMIM41, MBLAC1, UGT1A9, CCDC154, LYVE1, SBSN, CHRND, TMEM45B, SELE, OR6J1, MUC17, PPEF2, FLYWCH2, MZT1, DDIAS, LOXL4, MAB21L4, RTRAF, PF4V1, PRDM13,
ZNF746, JPH2, LGALS4, LYAR, UQCR11, MYH7, C16orf54, GDF10, ZNF648, PALMD, AMTN, TMEM71, LRRC32, RUNX3, GAB3, HIRIP3, ARMH2, INSC, ABLIM3, MED20, CFC1, OTOA, ARHGAP6, TP53I13, PRELP,
VEZT, CDKN2B, RTP3, EPS8L3, ACACB, ANGPTL5, ASGR2, AGAP4, NEIL1, GABRA6, GOLGA6A, CLDN34, BLID, ADAP1, SLC6A13, SHD, MYOD1, NOTUM, GPR21, CCDC83, NUDCD3, ICAM2, ALDH1B1, ALDOB, SLC35D4,
IL25, SRPRA, MICALL1, PATJ, PAQR7, OOSP3, CCDC158, NUPR1, AMPD1, NWD2, HTR1B, EIF3M, PRSS33, PLEKHS1, RCAN3, SLC2A2, KLK11, UQCRH, ADPRH, FPR1, TRPA1, PITX1, TYMS, PRR4, UGT2A1,
TBX3, MAOA, MMP12
